MGS115 Murine diaphragm age56d mdx v ctl PMID 14681298
Mus musculus, Enrichr library SysMyo Muscle Gene Sets

Study: PMID:14681298
Set type: genes differentially expressed in disease samples or models against controls
Resource: http://sys-myo.rhcloud.com/

Down-regulated or lower (204):
4833439L19Rik Abcd3 Abhd5 AC151712.4 Acadl Acadm Acot13 Acsl1 Acss1 Actn3 Acyp2 ADCY2SELENBP1 Adig Adipoq Adipor2 Adk Adss1 Ak1 Alad Alas1 Alas2 Aldh1a1 Aldh2 Amd1 Amy1
Ankrd28 Ap4s1 Apobec2 Arfgef1 Art3 Atl2 Atp5pf BC013529 Bmi1 Bnip3 Bpgm C3 Ca3 Ca8 Cab39 Capn3 Cat Cavin2 Ccng1 Cd59a Cdo1 Ces1d Cfd Chchd3 Chpt1
Cisd1 Clcn3 Clip4 Clu Cmbl Coq9 Cox7a1 Cox8b Cpt2 Scp2 Cyp2e1 Decr1 Dmd Dnajb2 Dnajc19 Ech1 Echs1 Eci1 Eepd1 Egln1 Eif1 Eif4ebp2 Eloa Enpp2 Epb41
Ephx2 Etfa Etfb Etfdh Fam162a Fasn Fbp2 Fem1a Fgf1 Fkbp4 Fmc1 G0s2 GBE1AMZ2 Gm10053 Cycs Gpam Gpcpd1 Gstk1 Gstm5 Hadhb Hba-a1 Hba-a2 Hbb-b1 Hbb-b2 Herpud1 Hibch
Hk2 Hsd17b4 Hsdl2 Hspe1 Idh2 Idh3a Igfbp6 Immp1l Inpp5a Isca1 Jchain Kif1c Kitl Klhl21 Krt19 Ldb3 Lgalsl Lpin1 Lpl Marchf6 Mfn1 Mgst1 Mlf1 Mpc2 Mrpl16
Mup3 Myh4 Myh7 Myl3 Myoz1 Ndufa3 Ndufa6 Ndufa8 Ndufb10 NDUFB2UBE2B Ndufs4 Ndufs6 Npepl1 Pck1 Pfkfb1 Pgam2 Pgm2 Phyh Pitpnc1 Pla2g12a Plac9 Plbd1 Plin4 Ppp1cb Prxl2a
Ptp4a3 Pvalb Pxmp2 Qki Rab11a Rab28 Rab7 Ramp1 Rarres2 Rbm38 Retsat Rhou Rmnd1 Rps6ka2 Sap30l Sar1b Cd36 Scd1 Schip1 Sdhb Sdhc SDHDCAR14 Serpine2 Slc16a1 Slc16a7
Slc25a11 Mup1 Slc25a20 Slc25a39 Slc2a4 Slco3a1 Slpi Sqor St3gal6 Sucla2 Taf9 Tcea3 Me1 Thrsp Timm17a Tlcd4 Tmed4 Tmem181a Tpm3 Tst Ugp2 Upk3b Uqcr10 Uqcrb Vdac3
Vegfb Zbtb16 Zfp91
